CRCGN015_MCF10A_48H:I20
Homo sapiens, Harmonizome dataset Carcinogenome Chemical Perturbation Carcinogenicity Signatures

thiotepa 32.96 um perturbation at 48 h in MCF10A (Carcinogenome)

Set type: small molecule perturbation
Association: gene-small molecule perturbation associations by differential expression of gene following small molecule perturbation
Measurement: gene expression by L1000 assay

Increased expression (9):
- CBR3 (carbonyl reductase 3)
- MICALL1 (MICAL like 1)
- MAP2K5 (mitogen-activated protein kinase kinase 5)
- TIMM8B (translocase of inner mitochondrial membrane 8 homolog B)
- INPP4B (inositol polyphosphate-4-phosphatase type II B)
- SNX11 (sorting nexin 11)
- PCM1 (pericentriolar material 1)
- DHDDS (dehydrodolichyl diphosphate synthase subunit)
- NDUFB7 (NADH:ubiquinone oxidoreductase subunit B7)

Decreased expression (6):
- KRT14 (keratin 14)
- PCCB (propionyl-CoA carboxylase subunit beta)
- CSRP2 (cysteine and glycine rich protein 2)
- CD24 (CD24 molecule)
- VIM (vimentin)
- TAF1A (TATA-box binding protein associated factor, RNA polymerase I subunit A)
